Gene list: ochratoxin-a
Species: Homo sapiens
Database: Harmonizome dataset LINCS L1000 CMAP Chemical Perturbation Consensus Signatures
Set type: small molecule perturbation
Association: gene-small molecule associations by differential expression of gene following small molecule perturbation
Measurement: gene expression by L1000 assay

Increased expression (1):
- APPBP2 (amyloid beta precursor protein binding protein 2)
